CPC005 HA1E 24H-BRD-K31342827-10.0
Homo sapiens, Enrichr library LINCS L1000 Chem Pert

Set type: genes differentially expressed after treatment with a drug or compound
Resource: https://clue.io/

Up-regulated or higher (89):
- ABHD2 (abhydrolase domain containing 2, acylglycerol lipase)
- ACSF2 (acyl-CoA synthetase family member 2)
- ADAP1 (ArfGAP with dual PH domains 1)
- ALDH9A1 (aldehyde dehydrogenase 9 family member A1)
- ALDOA (aldolase, fructose-bisphosphate A)
- ALOX5AP (arachidonate 5-lipoxygenase activating protein)
- AP1M2 (adaptor related protein complex 1 subunit mu 2)
- APOE (apolipoprotein E)
- ARL2BP (ARF like GTPase 2 binding protein)
- ARPC2 (actin related protein 2/3 complex subunit 2)
- ATG9A (autophagy related 9A)
- B3GNT1
- BATF (basic leucine zipper ATF-like transcription factor)
- BRCA2 (BRCA2 DNA repair associated)
- BTF3P11 (basic transcription factor 3 pseudogene 11)
- C6orf62 (chromosome 6 open reading frame 62)
- CACYBP (calcyclin binding protein)
- CALM1 (calmodulin 1)
- CAPN7 (calpain 7)
- CAPZA2 (capping actin protein of muscle Z-line subunit alpha 2)
- CAV2 (caveolin 2)
- CBFA2T2 (CBFA2/RUNX1 partner transcriptional co-repressor 2)
- CCDC40 (coiled-coil domain 40 molecular ruler complex subunit)
- CCHCR1 (coiled-coil alpha-helical rod protein 1)
- CD86 (CD86 molecule)
- CDC45 (cell division cycle 45)
- CDK4 (cyclin dependent kinase 4)
- CDV3 (CDV3 homolog)
- CHRDL1 (chordin like 1)
- CLEC1B (C-type lectin domain family 1 member B)
- CLPX (caseinolytic mitochondrial matrix peptidase chaperone subunit X)
- CREB3L1 (cAMP responsive element binding protein 3 like 1)
- CRK (CRK proto-oncogene, adaptor protein)
- CSNK1A1 (casein kinase 1 alpha 1)
- DCAF6 (DDB1 and CUL4 associated factor 6)
- DIMT1 (DIM1 rRNA methyltransferase and ribosome maturation factor)
- DIPK2B (divergent protein kinase domain 2B)
- DNAJC9 (DnaJ heat shock protein family (Hsp40) member C9)
- DNASE1L1 (deoxyribonuclease 1 like 1)
- DSG2 (desmoglein 2)
- EDA (ectodysplasin A)
- EP400 (E1A binding protein p400)
- ERBB3 (erb-b2 receptor tyrosine kinase 3)
- EXT1 (exostosin glycosyltransferase 1)
- FASTKD5 (FASTK mitochondrial RNA regulator 5)
- GART (phosphoribosylglycinamide formyltransferase, phosphoribosylglycinamide synthetase, phosphoribosylaminoimidazole synthetase)
- GMNN (geminin DNA replication inhibitor)
- GNB5 (G protein subunit beta 5)
- HDGFL3 (HDGF like 3)
- HLF (HLF transcription factor, PAR bZIP family member)
- HLTF (helicase like transcription factor)
- HNRNPDL (heterogeneous nuclear ribonucleoprotein D like)
- IFNA14 (interferon alpha 14)
- IL12A (interleukin 12A)
- IL16 (interleukin 16)
- INSL4 (insulin like 4)
- ITCH (itchy E3 ubiquitin protein ligase)
- ITGB5 (integrin subunit beta 5)
- ITGB6 (integrin subunit beta 6)
- JPT2 (Jupiter microtubule associated homolog 2)
- KAZALD1 (Kazal type serine peptidase inhibitor domain 1)
- KRT4 (keratin 4)
- LILRB3 (leukocyte immunoglobulin like receptor B3)
- LOC440434
- MAB21L2 (mab-21 like 2)
- MROH9 (maestro heat like repeat family member 9)
- NAXD (NAD(P)HX dehydratase)
- NFATC3 (nuclear factor of activated T cells 3)
- NMT1 (N-myristoyltransferase 1)
- NOTCH1 (notch receptor 1)
- NRF1 (nuclear respiratory factor 1)
- NRSN2 (neurensin 2)
- NRTN (neurturin)
- NXT1 (nuclear transport factor 2 like export factor 1)
- PCNX4 (pecanex 4)
- PVR (PVR cell adhesion molecule)
- SMC1A (structural maintenance of chromosomes 1A)
- STK10 (serine/threonine kinase 10)
- STK39 (serine/threonine kinase 39)
- SYTL2 (synaptotagmin like 2)
- TG (thyroglobulin)
- UTP25 (UTP25 small subunit processome component)
- ZNF287 (zinc finger protein 287)
- ZNF783 (zinc finger protein 783)
- ZNF787 (zinc finger protein 787)
- ZNF79 (zinc finger protein 79)
- ZNHIT2 (zinc finger HIT-type containing 2)
- ZNHIT3 (zinc finger HIT-type containing 3)
- ZNHIT6 (zinc finger HIT-type containing 6)

Down-regulated or lower (96):
ABCG1, ADCK2, ADCY2, ADSL, ADSS2, AKT1, ANXA11, AP3D1, AP3S2, APC2, ARHGAP25, ARMC9, ARRB2, ASAH1, ASRGL1, ATXN10, BCLAF1, BIRC2, BLZF1, BTBD3, C5, CCDC81, CD7, CDC42EP1, CDKN2D,
CENPE, CEP104, CEP131, CEP76, CEP85, CERS4, CFLAR, CHD7, COPZ2, CORIN, CYP2A7, CYP51A1, DEPDC5, DKK3, DRAM1, DTNA, EIF3M, ERAL1, FAM135A, FLJ42627, GABBR2, GADD45B, GJD2, GRN, GTF2H3,
GTSE1, HAVCR1, HBB, HEBP2, HTR2C, HTR3A, IGF2R, KAT7, KCTD5, KHDRBS3, LRRC15, LYRM1, ME2, MVB12B, NKAPD1, NOLC1, NOSIP, NRG1, OGFRL1, PDE4DIP, PHKG2, PPP1R14B, PPP2R5D, PRY, PSMC4,
PTPN1, RBM15B, RETREG2, RFX5, RGS2, RITA1, SINHCAF, SLC14A2, SLC5A6, SMNDC1, STAMBP, STIMATE, TAFAZZIN, TIMCC, TLCD3A, TMEM109, TSKU, URI1, WWC2, XBP1, XK
